# PHA 767491

Organism: Homo sapiens
Source: Harmonizome dataset DeepCoverMOA Drug Mechanisms of Action
Set type: drug perturbation
Association: gene-small molecule associations by differential expression of gene following small molecule perturbation
Measurement: protein expression by mass spectrometry

High expression (97):
- TP53 (tumor protein p53)
- PLEKHN1 (pleckstrin homology domain containing N1)
- NR1D2 (nuclear receptor subfamily 1 group D member 2)
- HSP90AB4P (heat shock protein 90 alpha family class B member 4, pseudogene)
- TAGLN (transgelin)
- TPM2 (tropomyosin 2)
- GLUL (glutamate-ammonia ligase)
- HSP90AB3P (heat shock protein 90 alpha family class B member 3, pseudogene)
- COL1A1 (collagen type I alpha 1 chain)
- TRIM29 (tripartite motif containing 29)
- SLC30A5 (solute carrier family 30 member 5)
- CPNE7 (copine 7)
- S100A3 (S100 calcium binding protein A3)
- PTPRF (protein tyrosine phosphatase receptor type F)
- EEF1A1 (eukaryotic translation elongation factor 1 alpha 1)
- F5 (coagulation factor V)
- PTPRD (protein tyrosine phosphatase receptor type D)
- BCL2L12 (BCL2 like 12)
- SELENOW (selenoprotein W)
- HBA1 (hemoglobin subunit alpha 1)
- MYO15B (myosin XVB)
- ZBTB38 (zinc finger and BTB domain containing 38)
- TMEM205 (transmembrane protein 205)
- TPM4 (tropomyosin 4)
- VTN (vitronectin)
- CTNNB1 (catenin beta 1)
- AXL (AXL receptor tyrosine kinase)
- S100A5 (S100 calcium binding protein A5)
- ICAM5 (intercellular adhesion molecule 5)
- MYL9 (myosin light chain 9)
- NUCKS1 (nuclear casein kinase and cyclin dependent kinase substrate 1)
- PLEK (pleckstrin)
- PPP1R14B (protein phosphatase 1 regulatory inhibitor subunit 14B)
- ARSD (arylsulfatase D)
- METTL26 (methyltransferase like 26)
- PTPRS (protein tyrosine phosphatase receptor type S)
- AOC1 (amine oxidase copper containing 1)
- UNC13D (unc-13 homolog D)
- MGMT (O-6-methylguanine-DNA methyltransferase)
- FGB (fibrinogen beta chain)
- TPM3 (tropomyosin 3)
- COL14A1 (collagen type XIV alpha 1 chain)
- CD81 (CD81 molecule)
- RHOD (ras homolog family member D)
- UNG (uracil DNA glycosylase)
- DAP (death associated protein)
- RPLP1 (ribosomal protein lateral stalk subunit P1)
- ABHD17A (abhydrolase domain containing 17A, depalmitoylase)
- CCDC158 (coiled-coil domain containing 158)
- CRLF1 (cytokine receptor like factor 1)
- MT-ND4 (mitochondrially encoded NADH dehydrogenase 4)
- CARD19 (caspase recruitment domain family member 19)
- ADISSP (adipose secreted signaling protein)
- GSTO2 (glutathione S-transferase omega 2)
- CSNK1G2 (casein kinase 1 gamma 2)
- FN1 (fibronectin 1)
- ALDH1A1 (aldehyde dehydrogenase 1 family member A1)
- RPLP2 (ribosomal protein lateral stalk subunit P2)
- HSBP1 (heat shock factor binding protein 1)
- SLC4A11 (solute carrier family 4 member 11)
- MRPS18C (mitochondrial ribosomal protein S18C)
- KDELR1 (KDEL endoplasmic reticulum protein retention receptor 1)
- QTRT1 (queuine tRNA-ribosyltransferase catalytic subunit 1)
- DSTN (destrin, actin depolymerizing factor)
- PTDSS1 (phosphatidylserine synthase 1)
- ADIRF (adipogenesis regulatory factor)
- MXRA7 (matrix remodeling associated 7)
- SLC38A5 (solute carrier family 38 member 5)
- TMOD2 (tropomodulin 2)
- DYSF (dysferlin)
- LRPAP1 (LDL receptor related protein associated protein 1)
- ABCB11 (ATP binding cassette subfamily B member 11)
- KMT2B (lysine methyltransferase 2B)
- COMTD1 (catechol-O-methyltransferase domain containing 1)
- UQCRB (ubiquinol-cytochrome c reductase binding protein)
- RAP1B (RAP1B, member of RAS oncogene family)
- TGM2 (transglutaminase 2)
- FHIT (fragile histidine triad diadenosine triphosphatase)
- TK1 (thymidine kinase 1)
- GPAA1 (glycosylphosphatidylinositol anchor attachment 1)
- GPX4 (glutathione peroxidase 4)
- TAGLN2 (transgelin 2)
- HEXD (hexosaminidase D)
- PLCD3 (phospholipase C delta 3)
- CD320 (CD320 molecule)
- LZTS1 (leucine zipper tumor suppressor 1)
- ASS1 (argininosuccinate synthase 1)
- MOSPD3 (motile sperm domain containing 3)
- EML3 (EMAP like 3)
- MCFD2 (multiple coagulation factor deficiency 2, ER cargo receptor complex subunit)
- SARDH (sarcosine dehydrogenase)
- SUSD2 (sushi domain containing 2)
- MT-CO2 (mitochondrially encoded cytochrome c oxidase II)
- STMN1 (stathmin 1)
- SORBS3 (sorbin and SH3 domain containing 3)
- AKT1 (AKT serine/threonine kinase 1)
- CDC37 (cell division cycle 37, HSP90 cochaperone)

Low expression (99):
RTL6 ZFAND5 SOX4 DEPDC1 IER2 TULP3 PHF13 HES1 CDCA4 FAM110A DUSP5 TOB1 TGIF1 AKIRIN2 AREG FYTTD1 STK17A DBF4 DDX56 SYTL3 ANGPTL4 BMP4 TIPE1 AUNIP KLF10
CDCA7 RIBC2 GJC1 CDC7 LYPD3 C6orf141 ENKD1 JAG1 ZNF526 CHTOP ZNF770 C5orf34 REST KLF5 PER2 ZNF749 MID1IP1 FEM1A SLX9 POLDIP3 ZCCHC9 LNX2 FEM1C AMD1 BMPR1A
ATMIN FBXO46 ZFAND6 PRF1 PPRC1 HMGCR SGO2 MLPH ZFP36L1 NSA2 PRR3 ZIC2 PPP1R15B CCDC59 RPF1 ZNF302 PRELID3B PEDS1 GPANK1 ZFP36L2 KLF2 G2E3 CDC25B GGNBP2 CDC6
MT2A ARID5B CEBPB UTP14A ARHGEF39 ZNF395 TRIB1 GMNN KDM4B SCAND1 MCL1 SURF6 TNS4 ARHGAP11A TNFRSF12A WSB1 SPATA2L SMAD1 CCDC137 STIL EID2 IRX4 C19orf44 RESF1

Link: https://pubchem.ncbi.nlm.nih.gov/compound/11715767
